Organism: Homo sapiens
Source: Enrichr library Drug Perturbations from GEO
Set type: genes differentially expressed after treatment with a drug or compound
Resource: http://www.ncbi.nlm.nih.gov/geo/

Up-regulated or higher (221):
ABHD3 ACADM ACTN4 ADA2 ALOX5AP AMZ2 ANPEP APOC2 ARPC5 ASNS ASS1 ATF4 ATP5PF ATP6V1G1 ATRAID B2M BCL2A1 BEX1 BLVRB CARS1 CCL2 CCL5 CEBPB CES1 CFAP20
CFD CHCHD2 CLIC1 COX5A COX7A2 COX7A2L COXFA4 CSTA CTH CUEDC2 CYBA CYCS DHCR24 DPY30 DTWD1 DUSP6 DYNLL1 DYNLT1 EEF1B2 EEF1D EEF1G EIF1 EIF2S2 EIF3CL EIF3L
EIF3M EIF4A2 EIF4EBP1 ENOPH1 ETFB FABP4 FAM50A FCGRT FDFT1 FTH1 FTH1P5 FTL GARS1 GMNN GPX1 GRN GSTP1 GTF3A HAX1 HIGD1A HLA-A HLA-B HLA-C HMG20A HMOX1
HNRNPA1P10 HSPA8 HSPB1 IARS1 IDH1 IFI30 IFI6 IL32 IMPDH2 ITGA6 JTB KIF18B LAGE3 LOC728825 LSM5 MAFB MEA1 MORF4L2 MSMO1 MTHFD2 MYL12B MYL6 NACA NARS1 NDUFA1
NDUFB11 NDUFB3 NDUFB4 NIT2 NKG7 NOP53 NT5C2 NUCLEOLIN NXF3 OAZ1 ODC1 PCBP1 PFDN5 PGAM1 PHGDH PLIN2 PPCS PPT1 PRELID3B PSAP PSAT1 PSMB8 RAB13 RACK1 RETN
RNH1 RPL10A RPL11 RPL12 RPL13 RPL13AP6 RPL15 RPL18AP3 RPL21 RPL23 RPL24 RPL26 RPL26L1 RPL27 RPL28 RPL30 RPL31 RPL32 RPL34 RPL35 RPL36 RPL36A RPL37 RPL39 RPL4
RPL5 RPL6 RPL8 RPL9 RPLP0 RPLP0P6 RPLP1 RPLP2 RPS11 RPS13 RPS14P3 RPS16 RPS17 RPS18 RPS19 RPS20 RPS21 RPS23 RPS24 RPS25 RPS26 RPS27 RPS27A RPS27L RPS29
RPS3 RPS4X RPS6 RPS7 RPS9 RPSA RRM2 RSL24D1 RTN4 RTRAF S100A11 S100A4 S100A6 S100P SAT1 SH3BGRL3 SLC25A3 SLC25A5 SLC25A6 SLC39A14 SLC7A5 SMCO4 SPCS1 SRP14 SRP9
SRSF11 TAF10 TCEA1 TFRC TGOLN2 TKT TNFRSF21 TOMM20 TOMM7 TPRKB TPSB2 TPT1 TRIB3 TXN UBE2S UQCR11 XAGE1B XPOT YARS1 ZC3H15 ZNG1F

Down-regulated or lower (379):
ACSL4, ACTG1, ACTN1, ACTR2, ALDOA, ANKRD27, ANP32A, ANP32B, ANXA2, AP3S1, APOBEC3B, ARL6IP1, ATP1B3, ATP5F1A, ATP5F1C, ATP5MC3, ATP5MJ, ATP5PB, ATP5PO, ATP8B4, AZU1, BAG6, BASP1, BATF, BCLAF1,
BMI1, BTF3, BZW1, C19orf53, C1QBP, CALM2, CANX, CAPZA1, CBFB, CCNA1, CCNA2, CCNG1, CCT4, CCT5, CD47, CDC123, CDK1, CEBPA, CENPU, CETN3, CFL1, CHSY1, CLEC2B, CLEC5A, CLTC,
CMTM6, CNIH1, CNN2, COMMD3, COMMD8, COPB1, COX6C, COX7B, CPOX, CREG1, CRELD2, CSGALNACT2, CST7, CSTB, CTCFL, CTNNAL1, CTNNB1, CTSA, CTSG, DAD1, DARS1, DAZAP2, DCP2, DCXR, DDOST,
DDX21, DDX5, DEK, DHX15, DLGAP5, DMXL2, DNAJC9, DNMT1, DPP8, DPYSL2, DYNC1I2, E2F1, E2F8, EEF1A1P9, EEF2, EIF1B, EIF2S3, EIF5A, ELANE, EMC7, EMC8, ENO1, ERLIN1, ESD, ETFA,
FAM3C, FAP, FBL, GABARAP, GALNT2, GAPDH, GBE1, GDI2, GLO1, GLUL, GMFG, GNPAT, GOLGA8H, GPR183, GYG1, H2AZ1, H3P6, H4C3, HACD3, HADHB, HAT1, HDAC1, HDGF, HIGD2A, HMGB1,
HNRNPA1L2, HNRNPA2B1, HNRNPAB, HNRNPC, HNRNPD, HNRNPH1, HNRNPM, HNRNPU, HSP90AB1, HSPA14, HSPD1, IFITM3, IFT57, IMP3, IRAK1, IRS2, ITGA4, KDELR2, KIF20B, KTN1, LAMP1, LAMP5, LAP3, LAPTM5, LBR,
LCP1, LDHA, LDHB, LGALS1, LIMS1, LMNB1, LOC100508591, LPXN, LRRC59, LSM8, LYZ, MARCKSL1, MBNL1, MCM7, METTL9, MIF, MIR1244-3, MKNK1, MMADHC, MMP1, MNDA, MORF4, MORF4L1, MS4A3, MSN,
MTCH1, MTDH, MTHFD1, MYB, MYD88, MYDGF, MYL12A, NAA50, NACA4P, NARF, NBPF15, NDUFA9, NDUFS3, NEDD8, NFE2L2, NHP2, NME1, NMI, NOMO2, NOP10, NPM1, NPTN, NREP, NSA2, NUCB2,
OAT, OPHN1, P4HB, PABPC3, PARK7, PCLAF, PCNA, PDCD10, PDIA3, PDIA6, PEPD, PGK1, PKM, PLAC8, PLEK, PLP2, PNP, PNRC2, POLE3, POLR1G, POLR2E, POMP, POTEKP, PPIA, PPIB,
PPP1CC, PPP2CA, PRDX1, PRL, PRPF19, PRPS2, PRTN3, PSMA1, PSMA3, PSMA4, PSMA6, PSMB1, PSMB3, PSMB6, PSMC1, PSMC6, PSMD1, PSMD12, PSMD2, PSMD6, PTBP1, PTGES3, PTMA, PTMAP5, QARS,
QSOX1, RAB1A, RAB27A, RAB5IF, RAC1, RAD21, RALB, RAN, RAP1B, RBBP4, RBBP7, RBMX, RCBTB2, RHOA, RHOG, RLIM, RNASE2, RNASE2CP, RNASE3, RNF138, RNPEP, RPL13A, RPL18, RPN1, RPP40,
RPS15, RPS15A, RRM1, SACM1L, SAP30, SCAMP2, SCCPDH, SDHAP1, SEC61B, SEC61G, SELENOT, SEM1, SEPTIN7, SET, SF3B1, SFPQ, SHLD2, SHOC2, SKP1, SLC25A32, SMARCC1, SMNDC1, SNRNP25, SNRNP40, SNRPG,
SNU13, SOD1, SPCS2P4, SPDL1, SPG21, SQOR, SRRM1, SRSF2, SRSF3, SRSF9, SSR1, SSR2, STK39, STT3A, SULT1A1, SUMO3, SUMO4, TAGLN2, TALDO1, TAX1BP1, TBCA, TDP2, TENT5A, TFB2M, TGM5,
TIMCC, TIMM13, TM9SF2, TM9SF3, TMA7, TMED10, TMED3, TMEM123, TMEM131, TMEM258, TMEM38B, TMX1, TOMM6, TOMM70, TOP1, TOP2B, TRA2B, TRMT5, TSLIG3A, TSNAX, TST, TUBA1B, TUBA1C, TUBB, TUBB3,
TUBB4B, TXNDC9, TXNRD1, TYMS, UBA1, UBB, UBC, UBE2A, UBE2V1, UFD1, UGP2, UQCR10, UQCRFS1, VBP1, VCP, VDAC3, VIM, VPS26A, WAS, WASHC2C, WIPF1, XRCC5, XRCC6, YBX1, YME1L1,
YWHAQ, YWHAZ, ZMPSTE24, ZNF207

Set: diclofenac DB00586 human GSE28185 sample 3058
Study: GSE28185
